Set: CRCGN016_MCF10A.TP53.M_24H:P24
Species: Homo sapiens
Database: Harmonizome dataset Carcinogenome Chemical Perturbation Carcinogenicity Signatures
Description: ethyl 2-{(3z)-6-(ethylamino)-3-[(z)-ethylimino]-2,7-dimethyl-3h-xanthen-9-yl}benzoate hydrochloride 11.14 um perturbation at 24 h in MCF10A.TP53.M (Carcinogenome)
Set type: small molecule perturbation
Association: gene-small molecule perturbation associations by differential expression of gene following small molecule perturbation
Measurement: gene expression by L1000 assay

Increased expression (1000):
MTHFD2, HMOX1, CCDC92, PCK2, TXNRD1, GLRX, NUCB2, CXCL2, CCNA1, CHAC1, AARS1, P4HA2, DDX10, GFPT1, PRAF2, POLD4, SLC1A4, SQSTM1, SLC7A11, RAP1GAP, FYN, LOC128125814, CARS1, HYOU1, ARHGEF2,
SARS1, LARP6, GRB10, LRP10, EDEM1, STT3A, EIF4EBP1, CTSL, WIPI1, FICD, CEBPG, XPOT, NARS1, DNAJB2, ASNS, WFS1, UFM1, MAP1B, DDX42, TXLNA, GARS1, CXCL3, ATF6, SIL1, UBQLN2,
BEST1, CDPF1, IL1B, WIF1, ATF4, OSGIN1, LYPLA1-TCEA1, SLC6A9, INHBE, SLC2A10, RAB11FIP2, SLC35B1, TES, VSIG2, MAP1LC3B, CHIC2, ZFP69B, IDUA, TMEM39A, FOXO4, WARS1, SLC3A2, MSRA, CASK, IL1RAPL1,
SLC1A5, DNAJB9, FAM114A1, RPS6KA2, PSAT1, ALAS1, PYCR1, SEL1L, SERPINB8, GRIN2C, MANF, MMAB, WDR7, STX5, ABHD4, HSPA5, MEF2B, CCPG1, CCT6B, DDIT4, MAFG, MAP3K20, MBD5, IQSEC2, FUT1,
DYRK3, DNAJC1, ZC2HC1C, SEMA5A, PMAIP1, TRIB3, SNX19, TEX14, HERPUD1, WBP4, LIN7A, CCL2, KDM4D, G0S2, ARCN1, AICDA, PEDS1, ZPR1, BRINP1, JHY, HBEGF, CANT1, ADAM2, RUSC2, ARMCX3,
RRAGC, RPN1, SLC30A1, CSGALNACT2, ICAM5, GTPBP2, MAPKAPK2, TCP11, KCMF1, HDLBP, ZNF345, IGF2BP2, EIF2B4, CALU, UNC5B, TM4SF20, NFE2L1, CCNJL, OSBP, IGF2R, CMKLR2, LMTK1, RNF103, TERF2IP, NPDC1,
MICALL1, ALOXE3, UBQLN3, BSDC1, GOLGA3, LOC114841035, P2RX3, RAP2A, SH3GLB1, CRELD2, KDM4A, PGK2, MSX2, ITPR2, ADARB2, YARS1, FHL2, HAPLN2, NOS1AP, KIF1A, KDM6B, SEC61A1, NPC1, RPS6KA6, NCK2,
NUPR1, BDKRB2, OPLAH, SHMT2, ULBP1, LHX3, CADM3, TMEM59, FGF21, SMR3A, GRIN2A, MYF5, TMEM156, MUC6, LIPF, PTGFR, PCDHA10, PHGDH, MBD1, MUC13, KIAA1614, CNMD, SLC12A2, SLCO3A1, BAMBI,
KLK1, UGGT2, OPTN, SHCBP1L, PSG5, CA6, PDZD7, LRRC2, GORASP2, SEC63, MED8, TPP2, PHKG2, C6orf89, STX8, HLCS, DNAJC3, JRKL, GK2, STAMBP, TPBG, GRIK4, EPS8L3, GCC1, COPG1,
TRIM8, BRAF, POPDC3, ADGRG1, PRRG1, TBC1D8B, AP1G1, POLI, CLDN14, CADM1, ITFG1, VPS11, TRIB1, PRSS50, HSPA13, LDHAL6B, STXBP2, PKNOX2, MUC2, ATXN3, SYT13, PCDHB8, STON1-GTF2A1L, CYB5R2, ATP4B,
WDTC1, ELAVL3, STAG3, TRIM49B, HHIPL2, STXBP5L, NCF2, SLC18A3, MOCS1, AVEN, AKAP4, PTX3, HEXB, ABCC3, AKTIP, YTHDF1, NMNAT2, DNASE2B, DGKE, GALNS, SEPTIN4, MOBP, PDGFA, ACVR1, LPAR4,
ZFAND3, GPC1, TMOD2, MACO1, RAB3GAP1, LHFPL2, CCL22, KCNA2, MSI1, GPR63, FGF20, IST1, SLC33A1, CACNA1C, PTPRD, PHF20L1, USP47, THY1, PPP2R5A, LPGAT1, CNTN2, THBS3, PLAUR, RELB, TRPA1,
NRBF2, EMILIN2, NDST3, LOC102724560, SLC67A1, GID4, SCN10A, CAPN11, SLC16A10, FAH, ATG2B, LGALS4, CCDC87, EMSY, CEMIP, KRT86, TRIM2, CCDC15, TIMP2, SEC24D, CDH9, TWF2, ZNF426, PCYT1B, CST2,
SCCPDH, MOG, TNFRSF10D, PLCH2, CBARP, SHC1, ATG13, INHBB, ASB1, CDC42BPA, PRKACG, SMR3B, CUTA, PPP1R16B, PDE1C, PPP4R4, P3H1, SLC44A1, NPHP1, NLRX1, EIF5A2, CIRSR, IER3, SPX, SPINK4,
TSBP1, CLCF1, KCNN3, PDCD1LG2, DDX43, ATP2B1, ABCA2, TF, CSRNP2, AMN, NCAM2, GPR17, NDEL1, CAMTA2, KCNJ3, STRN, GRIP2, LMX1B, CBLIF, TEX28, PTPRE, SYN3, ZNF257, GPATCH2L, SPATA7,
SHC3, GML, PIWIL1, PPCS, DUSP8, FOXH1, PLAAT3, TERT, SLC34A1, TTC17, OTUB2, GPX2, TLL2, ANKRD44, GAB2, FBXL12, IFRD1, ZNF141, LOC128966586, LOC107987462, ZNF516, B3GNT3, OR2F1, OS9, RSF1,
AKAP5, BRSK2, PRND, H2AP, FOS, ANKRD7, COPB1, RAB6A, ADAM17, DDX25, AGAP2, IL1A, ZNF391, CHD1, DOCK3, GMPPA, CTSF, KCNJ9, IZUMO4, RAPSN, TFE3, DUSP7, ZNF202, ABHD8, PPP1R9A,
DAO, CFAP46, AMIGO2, UNC13A, KIF26B, ZFYVE9, OR1E1, RNLS, CLCN4, IMPG1, RNF34, B3GALT1, BICDL1, CST5, FOXD3, RAP1B, DRD1, COPZ2, SHANK2, TSC1, CDK5RAP3, DCSTAMP, ZNF667, ALX3, RNF122,
CCNP, CD55, TP53TG5, GRM3, PDXDC1, ZNF423, TBXAS1, STX4, RUNX1, PAPPA2, PRELID3A, RHOQ, MC5R, YIPF1, IBSP, PTGS2, SCN4A, PACS1, NIT1, OMP, CREB3L1, MAGEC3, ACR, OSBPL2, FFAR3,
NEU2, SLC7A4, ZNF549, OTUD7B, IL37, OR1A1, OR1A2, POLH, TMEM184B, HSF4, STC2, ATP9A, HTR2C, TRIM36, HRH2, SLC25A31, YIPF4, TM6SF1, SH3BP5, ADH1A, RASL11B, DOCK5, EGR4, CEACAM4, AK5,
GNAT2, PSMD4, RBP3, NHLH2, GFM1, PDHA2, KDM5A, CRIPTO3, ATF3, MAG, ZNF91, MS4A5, TRIM31, MYH4, MAPK8IP1, FSTL4, MYH14, TECPR2, DLGAP4, PTK2B, PRDM8, EIF4A2, ACRV1, PPIL6, ANKS1B,
PID1, SUCO, PRMT8, SPATA1, LUZP2, CDX1, EFNA5, THAP9, SPATA31C1, PADI2, TAC3, EMX1, ACTL7B, ZNF235, CRLF2, NECTIN2, KISS1, TFG, WRNIP1, PRDM14, PPARD, GNA15, MMP19, NEUROG3, ZNF358,
DNMT3A, CEMP1, CPNE2, TNP1, SLC1A2, MAP6D1, CELA2B, NQO1, TAPT1, RCN1, DKKL1, FBXO2, PLCB1, DNAJC28, LPO, GNGT1, SORCS3, NRDE2, SERINC3, NR5A1, XKR8, KRT3, MATN4, LOXL2, SEC14L5,
LOC107985101, AP4E1, APLP1, ABCC1, KCTD14, UPP1, ARMCX5-GPRASP2, EXO5, MLNR, P2RX4, LRIT1, CNKSR2, WNT8B, C2CD3, POU1F1, RAB8B, ADAMTS8, LOC102724652, TRIM15, EXOC6B, SLC35A1, AMZ2, MARS1, NOMO3, ADGRG3,
ULBP2, SYNGR4, GCM2, NABP1, ADAMTS5, MYO16, SLC31A1, CAPN5, RNF32, OR10H3, PSG6, PDE6G, TACR3, INSR, DECR1, CFAP68, CCDC7, CCDC144A, MROH9, TBCEL, WASHC5, SLC50A1, GIPR, GLRA3, SLC38A2,
GPR15, PCDHA6, ZNF362, MAMLD1, CSRP1, POC1B-GALNT4, PCDH8, CEP164, KCNK12, ZNF674, SCN2B, SDC4, NRDC, MADCAM1, SHOX, ZNF354A, ST6GALNAC2, KIF24, H3-4, BCORL1, LRAT, TIGD6, RAD21L1, SIK2, DDX4,
SLC13A4, ZNF471, NSUN7, TSSK2, STIMATE, WNT11, CFHR5, DENND2A, PLA2R1, OR3A1, IFT20, TRPV5, GRIA1, BTG4, TBX6, INSL6, ABCA12, SAGE1, DLGAP1, PRR36, RAB13, IFNA2, ZNF215, LRRC42, MANBA,
KCND2, MAP2K5, NHERF2, TXNDC15, FAM13C, ADAMTS12, CYP4F11, TRAPPC6A, PURG, SBSPON, FST, MKNK1, CNPY4, SPTAN1, PMFBP1, CALCOCO1, DYNC1LI2, ARL4C, TNR, GNG5, MPIG6B, CPLANE2, MPPED1, SLC26A1, IL25,
OR10H2, NRIP2, HOXB8, ACSBG2, ATP2B3, ARHGEF17, TRPC4, CETN1, CYLC2, TNP2, ZNF550, ADAP1, SSTR3, ZNRF4, CAB39L, ADORA1, SPATA31A3, LEFTY1, GNRHR, PSG3, TCP11L1, ATP4A, ZNF225, HAX1, CYP11B2,
ST7L, ADAM29, GDAP2, ZNF157, BPY2B, PRKCG, NPFFR1, ARPP21, PRAMEF13, ZNF268, KRT83, SEMA3E, PROZ, CMA1, NOTCH1, CCT8L2, ROCK1, SLC2A4, CORT, APLNR, SRY, SPCS2, HPCAL4, GRM5, AIPL1,
OSGIN2, IRS4, KIR2DL4, ZIM2, C5AR2, MMP27, PARD6A, TXNL1, LCOR, ZNG1A, PSEN1, CDY1, BRDT, TAS2R9, FEZF2, MUC3B, ADGRD2, NPBWR2, CTIF, ATOH1, UBE2Q1, ETV3, SLC5A12, SOS1, VEZT,
EFL1, PTP4A3, MAGEB3, IFT70A, KCNK10, AZIN2, ESR2, RBPJL, HAMP, THEMIS2, DOT1L, MOGAT3, GABARAPL1, TUFT1, NACA2, DACH1, CHST5, MOSPD2, ADRA1A, RAB11FIP5, TREH, SNX15, KLHL35, GJA9, SCN8A,
PAAF1, GJC2, CLDND1, CHRM2, PLGLB2, PRLH, TMPRSS5, DNAAF11, SEL1L3, SERPINE1, B3GALT5, HAO1, RFX3, PCDHA2, RNASE12, KLC3, NEBL, GABRB3, GLRA1, SLC9A2, TRIM49D2, IL12B, CIBAR1, CXCL5, NT5E,
SYT1, AJAP1, HTR7, NGF, CRYGD, GRIN2B, ZNF778, HTR2A, POU3F3, ZNF80, ZNF81, EVA1B, BBS9, GUCA1ANB-GUCA1A, HEY2, CYP19A1, HS1BP3, TNKS, HSPA9, MARCHF3, CNTNAP1, CYSLTR1, P4HA1, MMP25, TNS4,
TLN2, MTNR1A, KDM2A, GRM4, MORN1, EIF1, OR7A10, USP53, GPR135, VPS33A, PHF24, SPATA2L, PTPRG, LRRC8D, UBXN7, TNFSF11, FUT8, LOC124904942, GPRC5D, TRPS1, MORC1, CELF3, MINDY3, SBDS, RFPL1,
TRPC5, NKAPD1, RGS6, NPVF, USP29, INPPL1, MNX1, HID1, GOLT1A, SPIN2A, PAMR1, MZB1, CREB5, NRXN3, KLK14, GABRB1, BCL2L10, USO1, PDE1B, OR7C2, TGIF1, KCTD17, FMNL1, AZU1, CHRNB3,
EI24, OLAH, TSSK1B, TM9SF2, B3GALT4, LRRC41, PDE6C, TDRD3, RGL4, ZNF214, NRCAM, PLA2G2F, AIF1, SNAI1, CREB3L2, MROH7, PTGER1, FNDC8, PHLDA3, MBTD1, CHRNB4, SEPHS2, SARAF, GRIA3, DGKB,
FGF12, TEX12, CYP39A1, MTUS2, SOX1, LMCD1, CEP63, ANP32D, DCAF4, FSCN2, TRIM62, ATXN3L, CACNG3, FSHB, SLC38A7, B4GALT4, NMRK1, OR2C1, HSD17B1, OR1D2, BMP15, PRDM9, POM121L2, ADCY10, CATSPERH,
PRAMEF10, MUC5AC, CCL11, AVPR1B, IFI6, ARMC9, SOX10, ACTL7A, CST1, WDR41, GCM1, SOX21, DTX3, GRK4, CLUL1, SLC6A11, BBC3, NKAIN1, FKBP9, SLIT3, PSEN2, KCNJ4, RALA, DNAH2, DRD3,
IL36RN, ZFPM2, SEC62, GOLGB1, EIF2AK3, UBE2L6, FGF6, HOXB1, PAPPA, PTPN1, GON4L, ITGA2, CBX4, TLX2, WBP1L, CTXND1, GSDMB, MYRIP, H2BC15, PHF21A, ACTR8, FEM1C, AGO4, RRBP1, PPME1

Decreased expression (1000):
PCNA, UQCR10, POLE2, S100A4, CDC45, CCNB2, MYBL2, MSMO1, CD320, STMN1, PAFAH1B3, HSD17B11, CDC20, DCK, PSRC1, OAT, CCNA2, MAD2L1, BZW2, TSPAN6, PLK1, AURKB, SUV39H1, HDAC2, UBE2C,
TRAP1, MRPL12, MRPS2, BIRC5, RFC2, NUSAP1, MCM3, TMEM109, ASF1B, HAT1, GINS2, TCTA, KIF20A, CDK1, CENPM, SH3D19, NUP85, MCM5, RPA3, NSDHL, HADH, NLRP2B, C1QBP, TOP2A, HMGCS1,
NT5DC2, DNMT1, MCM7, RACGAP1, KIF18B, FEN1, CDK4, CDCA3, HMG20B, ELAC2, AKT1, TARBP1, SLC25A10, MCM6, CCNF, GTF2A2, SNRNP25, LRIG1, FOXM1, LSM6, POLR3K, MYCBP, IARS2, FASTKD3, PRC1,
DLGAP5, UBR7, NUP133, HMGCR, ZNF274, CYCS, DBF4, NEIL3, CISD1, GINS1, KDM1A, TRIP13, KIF11, SDHAF3, POLD1, SPPL2A, OIP5, SDHB, FANCI, TK1, CD58, PSMG1, KIF14, TROAP, POLE3,
HMGB2, TSPAN3, ADRB2, ALDOC, NCAPH, CENPU, TACC3, ANKRD10, PGAM4, LBR, SLC37A4, TSEN2, MYC, NELFCD, SPC25, NCAPD3, VRK1, PSME1, NDUFB6, PMPCA, SLC25A46, BRIX1, DNTTIP2, CENPA, CENPX,
NSMCE4A, HJURP, FABP5, SIGMAR1, DDX39A, ERCC6L, LINC02762, CTNNAL1, MRPL19, MCM10, COG7, GYS1, RFC3, AMDHD2, LSM2, HYAL2, PRPF4, TIMM13, POLA2, YEATS4, NUP93, FBXO5, KIF4A, POLR2K, FXN,
NCAPD2, DTL, ITGB3BP, CPNE3, PYGL, CENPN, SNRPD3, DFFB, POLR1A, NUP205, RTL10, ENTR1, ANAPC1, PARP1, CHEK2, BCS1L, NPR2, DUT, ITGAE, HSPE1, EZH2, ACYP1, INSIG1, CCDC86, SF3B3,
MSH2, RPIA, ELOVL6, MCM4, SNX10, SNRPD2, TMEM14A, LAGE3, LSM4, NUP160, CBX3, SPDL1, PBK, SNRPE, RRM1, PDSS1, ORC6, ASPM, NOC2L, TUBB4B, MORC3, RUVBL2, SNRPG, GEMIN4, RPS5,
TMPO, NAT10, GINS3, CKS2, MRPL17, PISD, DUS1L, NIPSNAP1, NASP, YKT6, SNRPB, TMX1, SESN1, CRYZ, CDT1, FASTKD5, SRSF2, TPX2, NELFB, RUVBL1, SLC25A11, ZWINT, MELK, HACD3, SLC25A1,
PAXIP1, ARFIP2, SCYL3, ABCE1, LDHD, TIMM9, POLR2H, NUP62, ARPC1A, KIF15, CDK7, ZDHHC6, RSU1, CYP51A1, IDI1, PGRMC1, HLA-DRB3, GPS1, MKI67, GMNN, CHAF1A, RAD51AP1, RNPS1, POLE, PHB2,
TFB2M, RRM2, DTYMK, CLUH, PRMT1, SHPK, TTK, CS, MIS18A, NPLOC4, SRSF3, AURKA, ANP32E, ATP5F1D, FAAP100, PCCB, LSM7, DSN1, NHP2, DDB2, MRTO4, SNRPA, POLA1, TRIM28, TOMM6,
PWP2, INTS12, RBM14-RBM4, POLR2F, ATP5MC3, SNRPA1, TCOF1, SPAG5, PIMREG, BRCA1, DHFR, NUDT1, B2M, HNRNPH2, ALG6, CETN2, UBE2G2, TMCO1, SS18L2, HNRNPF, SOAT2, APEH, NME4, VBP1, UXT,
XRCC6, CCNB1IP1, G3BP1, DENND2D, RFC5, ABCC4, IPO4, CHAF1B, GPD1L, GRWD1, FUS, GTPBP8, TCEA2, EIF4E, HOXA5, DONSON, CCNB1, NOL8, MED21, MRPL42, UBAC1, PEX3, TOMM22, DDR1, CASP3,
TUBA1B, H2AC25, MCAT, DDX46, REV1, TUBG1, NME1, LSM3, CDCA4, NOP16, MICA, CASC3, NUP43, RTCB, PSMA4, UCHL5, ELP5, KANSL2, PDCD2, NIP7, TM2D3, YWHAH, DHRS11, AUH, LSM5,
PUS1, HNRNPR, UBE2M, ACACA, ADI1, GRPEL1, CDCA8, TMEM165, SYPL1, NAA15, HSPB1, SKIC8, NDUFS3, TRMT5, C2CD5, PALB2, POLR2L, THOP1, CEP55, ILK, GCSH, NNT, CDC6, EIF4A3, ANP32A,
UNG, IDH3A, DNAJC15, LGALS3BP, FRG1, URB2, NCAPG2, XPO1, SLC25A5, UBE2L3, CHMP6, RBMX, CKAP2, ADISSP, ATP5PF, GALNT11, PHB1, KIF22, MTHFD1, ATRIP, GNA11, BOLA1, AP1B1, TP53RK, NPY,
DHX29, SSNA1, POLR2E, HAUS7, PCMT1, VAMP7, GTF3C4, PILRB, TMEM11, PRPF31, FMR1, MCM9, PLEKHJ1, COX16, PFAS, TUBGCP4, PXMP4, LYSET, DERA, UBA2, EGLN1, ACLY, LMNB1, PITPNB, ASCC2,
PUF60, TOPBP1, POP5, RMI1, RPL18, MGAT4A, KBTBD4, TUFM, NXT1, MRPS27, ECHS1, MED28, THEM6, MRPS7, FANCG, SLC44A4, OXSM, ACADM, WRAP73, CLN6, SORD, EXO1, DNAJC9, ANKRD17, IFRD2,
MRPS34, MRPL3, TIMELESS, BAG3, RAB27A, APOBEC3C, ILF3, RAI1, PRR15L, GET3, ZBTB24, HDAC1, GTSE1, AHCY, IPO7, SINHCAF, TNFSF10, DNM1L, PTTG1, SETMAR, TSEN34, TJP2, TFDP1, ATAD2, PCLAF,
VDAC3, LIN7C, PCNT, SLC1A3, SRSF7, MRPL16, CDC25B, KIF23, SIVA1, YJU2, TMEM187, ACSL3, HMGB1, CAAP1, PIK3R4, CIAO1, RHOB, PAICS, DPH2, DNAAF2, PSMA2, WDR12, TIA1, NEK2, PGM1,
NUP42, DCTPP1, DDX54, RFWD3, NAP1L4, ARHGDIB, DBR1, OXA1L, OXCT1, COG2, MDH1, TRA2B, NUP107, PRPF19, CENPS-CORT, GOLM1, CA9, JPT2, ARF5, GRSF1, SUCLG2, MAPK1, NOL11, WWTR1, NDUFA7,
PRCP, ESRP2, MCMBP, IMPDH2, NDUFB3, MRM2, CSTF2, KIF20B, MMS19, MRPL46, ATP5PO, RRS1, PSME3, NUP155, UBA3, SNU13, MTG1, DKC1, RFX5, UBP1, SLC25A12, CYREN, TXNDC9, PTGES3, HMMR,
PYCR3, RAB5C, HPRT1, CDC42EP4, DNM1, KYAT1, H2AX, TFAM, UBE2S, MAP3K6, CKLF-CMTM1, PSMG2, FRAT2, RFC4, SLC2A4RG, FBXO3, CSE1L, CSK, XRCC5, AKR7A2, NDUFA10, CKS1B, STOML2, COX7B, HEATR3,
FKBP1A, FDFT1, GTF2H4, COQ3, FIRRM, NDUFA3, NPM3, ZNF587B, NOLC1, PDK4, CHCHD7, LRBA, PSMB3, HSD17B10, MTCH2, EIF4ENIF1, SF3A1, SCAP, RNPEP, TTI1, HMGN4, NUP54, SKP1, YARS2, CMC2,
PNKP, SCD, CCT8, PRPF8, NOP56, RPL26L1, BCR, U2AF2, UBIAD1, RNASEH2A, RLIG1, CENPC, CCT7, PES1, INPP5F, FN3KRP, PPM1G, ARPP19, GLRX5, IMMT, PMF1-BGLAP, CAVIN2, CABIN1, ARFGAP2, HSPBP1,
ACOD1, CAND1, PPP2R1A, TIMM8A, BTN3A2, TRAPPC2, BUB3, CHORDC1, PSMD3, FBL, SGK1, WDR18, PTCD3, TXN2, CAPRIN1, DCAF16, SERPINF1, SMARCD2, KANK1, RNF167, USP39, BORA, LCMT2, PSMD10, BTBD1,
PLSCR1, S100A2, GFUS, HMGB3, LAPTM4B, GNPDA1, PPIH, TMSB10, PCIF1, HACL2, SNRPF, CENPB, TMEM97, CHRNA5, TPGS1, SHROOM2, PA2G4, MCRS1, CAV1, ECHDC1, CEP76, LAS1L, RPL29, UBE2D1, MPHOSPH10,
SLC27A5, MFAP1, PTMA, PRUNE1, TGFBR2, MVD, UBAP2, AGL, U2SURP, TMEM9B, CNNM3, HMGN1, CNPY3, TFB1M, PLS1, SHMT1, DCTN3, BCLAF1, FKBP5, RRP1B, TRIP6, GCFC2, DAZAP1, ESPL1, GLO1,
MPC2, IGFLR1, SRMS, PDCD6, RBPMS, IDH3B, POLG2, RACK1, LUM, NEDD8, EHBP1L1, RYK, G3BP2, DCAF6, RBM12, MRPL39, GTF2H5, IRAK1, NDUFS1, CCT6A, GNB2, PRELID3B, PDHA1, S100A3, PTBP1,
RHOT2, CTPS1, UCKL1, DCXR, FPGS, ZNF83, PUS7, ACIN1, GDE1, MAK16, ARMCX5, CCL19, SELENOF, DDTL, ZNF143, HNRNPAB, NAA10, MRS2, HSD17B7, ISCA1, PRKAR2B, ZWILCH, ERC1, DEPDC1, APEX1,
TMEM106C, SEMA4D, TSPAN4, SMC4, TIMM10B, PPRC1, PRR5, CKAP5, THAP11, CAV2, NIPSNAP2, BCKDK, PRKCD, RAN, LOC112694756, IGFBP7, RPP30, CBR4, GALNT12, GCH1, TEDC2, WBP11, PGC, IRF2, ASF1A,
DHCR7, KIFC1, COA3, ARMC1, SLIRP, EMC8, NAPSA, WDR83OS, NMI, LYPLA1, NIT2, THOC7, TWF1, NDUFA8, RBM38, NUP210, TRMT61B, RANBP10, CUTC, RAB11A, CITED2, DHX9, TUBB, MRPL23, TRMT2A,
HNRNPA2B1, USP18, TMEM126B, SLC5A6, H1-10, GCDH, RCAN2, GADD45GIP1, SZRD1, RRN3, LOC128966597, RANGAP1, CDC37, CASP8AP2, DDX11, ELAVL1, QARS1, CRTAP, MAP3K14, COQ2, HMGN2, TUBA1C, FARSA, MBNL1, MARCHF7,
MDN1, XPO6, ABT1, SMPD4, MAT2B, RPL36, NADK, PRMT3, BCL7C, UQCRFS1, GZMK, FANCA, METTL8, UBL5, GALP, COASY, MEPCE, PARP2, TCEAL1, PPM1F, MGST2, PAGR1, FIS1, KAT5, BICD2,
DSCC1, MRPL4, IGSF3, RABL6, CD151, CLPP, NDUFAB1, HSBP1, CDK2, BANF1, NCBP2, GEMIN2, TSTD2, SARS2, LCP2, PPID, AFG2B, EEF2, PHTF2, SUPT16H, SELENOW, MTREX, ZBED5, KCNJ8, CKB,
ATP5MC1, CDKN3, SSBP1, FAM174C, COA1, FGFR3, AAAS, GLOD4, IDH3G, CSTF3, PRPF39, BAZ1A, WDR77, MGP, TDP1, PPP1R8, SMC1A, LAG3, MRM3, MPZL2, PSMA3, PYDC1, TATDN2, APOBEC3A_B, AIFM1,
TUBA1A, TARBP2, CIB1, MSMB, DDX23, RDH11, SPARCL1, CBX1, SPTLC1, CENPE, ADGRA3, MRPS35, DEK, GATD3, ALDH18A1, CCNG1, CEBPZ, MLST8, CCT2, SLBP, CCNE1, NEMP1, GADD45G, RECQL4, DNAAF5,
STOM, SMTN, RBM3, MAP3K1, COL4A2, NUP37, GPR18, CCND3, TMED3, CDC7, BAHCC1, RPL27, RPLP2, THAP7, MEIS1, DEAF1, RPS19, CORO1A, RPS15A, DUSP2, UBAP2L, PAXBP1, EIF3M, NDUFS7, PRMT5,
MCCC2, FBXW2, HNRNPDL, TCEAL4, SMARCD3, GEMIN6, NUTF2, APPL1, LETMD1, ADH5, POP7, TWNK, APOO, KRT13, HBE1, BCAP29, FOXRED2, PSMB8, MPC1, ALDH1A1, LYRM2, HLA-DPA1, PIERCE1, GPX3, CYB5B,
UMPS, NOC3L, FAM234B, ECSIT, POLK, ATP5PB, LSM12, DPM2, CAPZA2, TMEM38B, MED4, ELOVL5, ARL6IP1, HDHD3, CDK20, SNX5, TMEM177, EIF3I, PPIA, SMARCB1, CYB561D2, CLIC3, KIAA0586, LOC124905557, ZMYM1
